12 hr doxorubicin GSE39870 mcf7:424
Homo sapiens, Enrichr library MCF7 Perturbations from GEO

Study: GSE39870
Set type: genes differentially expressed in MCF7 cells after a perturbation
Resource: http://www.ncbi.nlm.nih.gov/geo/

Up-regulated or higher (244):
DHRS11, LAMC1, IGSF1, SPAG1, CTSK, HSPA4L, EPS8L2, DUSP10, SOX9, HLA-B, TP53I3, AHNAK2, PNRC1, IER5, EIF2B2, TOP1, EDA2R, DPYSL4, BTG2, FOSL1, SERPINA3, FAT1, NGFR, GBE1, SLC6A8,
SMURF2, RCBTB2, GNS, CIRBP, CCDC90B, GALC, SPTSSA, CEBPA, LYRM9, NPY1R, CCN5, SUSD6, PTP4A1, NEAT1, GLUL, ACTA2, RRH, AMMECR1, SGPP1, CEL, AVPI1, FBXO3, B4GALT5, STX6, GLS,
SAV1, PRKX, C1orf56, STX12, EPHA2, SFN, FAM8A1, DRAM1, NYNRIN, ANXA4, IP6K2, ISCU, OSTM1, KRT15, MITF, CEBPB, ZMAT3, LIMK2, PRKAB2, SLC19A2, STEAP3, AK1, HS1BP3, LAMP3, CTSL,
PNP, H2AC25, MKNK2, ISYNA1, TFAP2C, KLF10, POLR2J4, HLA-C, CXCR4, FOS, TYMS, TIGAR, IER3, ATP6V1A, CABYR, KLHDC2, PCYOX1, TRAF4, MOSPD1, TNFRSF10C, TMEM183A, CASD1, HLA-E, ASB1, ATG4A,
DYNLT3, SLC11A2, WHRN, ABCA5, CEP170B, BBS7, CCNJ, SLC7A5, BAX, RSRP1, TFF1, WSB1, YPEL5, DDB2, IRF1, XPC, NEU1, FAS, SLC30A1, ZNF767P, AUTS2, PODXL, GOLGA6L5P, HSPB8, TNFRSF10B,
PARG, MDM2, MSMB, INPP1, CXCL12, CSAD, PRKAB1, RPS4XP6, MAFB, GPATCH2L, STAG3L1, ELL3, ID2, MORC4, REV3L, TUBB6, ZNF337, RETSAT, JAG1, IRS2, STAT3, EPHX2, GOLGA8A, STOM, CDKN1A,
MARCHF8, EPPK1, SLC5A3, SERPINF1, EI24, ODC1, PMAIP1, PSTPIP2, BBS1, NFKBIE, CDC42SE1, GCH1, FSCN1, HOXA5, TMEM158, ALDH1A3, PDZK1, SAT1, PRNP, MIR22HG, TINF2, SPATA7, TM7SF3, GREB1, RNF19B,
IFT20, WDR11, GPD1L, PLK3, CYFIP2, DUSP5, REXO2, TEX14, C14orf132, CCNG1, TFRC, CTSV, FZD6, PHLDA3, LIF, ARFGAP3, ZNF37A, TAX1BP3, ABHD3, PSMB10, GDF15, EN2, NXF1, PEX11A, CRY1,
TRIAP1, KLF9, ZNF79, H2AC11, GRIN2C, GADD45A, NACC2, MXD4, STX16, PCNA, CDIP1, NCOA4, ANKRA2, P4HA2, COL4A5, CSRNP2, AGBL5, TLR5, AEN, SIK1, GLS2, FDXR, RABL2A, KCNF1, THBD,
EPHA4, PDGFA, ACOT2, ATF3, ZNF124, TFF3, PAQR6, PHYH, SESN1, RPS27L, GPR87, EPHX1, B2M, F8, PIDD1, KLF4, PPM1D, CYP1A1, TAP1

Down-regulated or lower (356):
ABLIM1, ACKR3, ADGRL2, ADNP, AGAP1, AKR1C2, AKR1C3, ALCAM, ALDH3B2, AMIGO2, ANK3, ANP32E, ARHGAP11A, ARHGAP32, ASAP2, ASPM, ATAD2, ATIC, ATXN1, AURKA, AURKB, BAG2, BARD1, BCAS1, BDH1,
BIRC5, BOP1, BORA, BRIP1, BUB1B, C17orf75, C2CD2, C5, CARM1, CAV1, CBX3, CCDC91, CCNA2, CCNB1, CCNB2, CCNE2, CCNF, CDC20, CDC45, CDC6, CDC7, CDCA3, CDK1, CDK4, CDKN3,
CEBPG, CENPA, CENPE, CENPF, CENPI, CENPN, CEP55, CHEK1, CHRNA5, CKLF, CORO2A, CRIP2, CRYBG1, CSRP1, CTDSP1, CTNND2, CUTC, CYP51A1, DAP3, DBF4, DBN1, DDAH2, DDX10, DDX39A, DEK,
DEPDC1, DFFB, DHX15, DKC1, DLGAP5, DNAJC15, DNAJC22, DNMT1, DPY19L4, DPYD, DSN1, DTL, DTYMK, E2F8, EBAG9, ECT2, EMP2, ENO2, EPB41L2, EPHA7, ERBB4, ERCC6L, ESPL1, EXOSC8, FABP5,
FAF1, FAM110B, FBXO17, FBXO5, FGF12, FGF13, FIRRM, FLRT3, FOXM1, FZD2, GALNT10, GALNT12, GEMIN2, GINS1, GINS2, GMNN, GPER1, GPR37, GPSM2, GRB14, GTF2IRD1, GTPBP2, GTSE1, GUSBP15, H1-10,
H1-3, H1-4, H2AX, HEMK2, HJURP, HLTF, HMMR, HNRNPA2B1, HNRNPD, HNRNPDL, HNRNPR, HOXC6, HSD17B11, HSPA14, IFIT1, IFRD2, IL1R1, INAVA, INPP4B, INTS13, IRF9, IRX4, JMJD1C, KAT5, KCNJ8,
KCTD15, KIF11, KIF14, KIF15, KIF18A, KIF20A, KIF23, KIF2C, KIF4A, LAD1, LHX2, LIN7A, LINC00623, LMNB1, LMNB2, LRP8, LSM2, LXN, LYN, MAD1L1, MAD2L1, MAGEF1, MAGOHB, MANEA, MAP3K5,
MCM10, MCM2, MCM3, MCM5, MCM6, MCM7, MELK, MIS18BP1, MKI67, MNAT1, MPHOSPH10, MPHOSPH9, MPPED2, MRPL15, MRPL3, MRPS34, MRTO4, MSH2, MT1X, MT2A, MTHFD1, MTUS1, MYC, NAA40, NANS,
NBEA, NBN, NCAPG, NCAPH, NDC1, NDC80, NEDD9, NEIL3, NEK2, NEK4, NFIC, NME7, NOL3, NRCAM, NT5C2, NUP62, NUP85, NUSAP1, ORC1, ORC3, PAK1IP1, PALLD, PARP2, PATZ1, PBK,
PBX1, PBX3, PDGFC, PER3, PFAS, PFKFB3, PHLDA1, PIERCE1, PIK3C2B, PIMREG, PKIA, PLA2G10, PLK1, PMM2, PMS1, POLA1, POLR2I, POLR3K, PPARG, PPP1R10, PPP1R3C, PPP4R3B, PRC1, PRIM1, PRPF3,
PRSS16, PSCA, PSMG1, PSRC1, PTPRG, PTTG1, PUF60, PUS7, RAB27B, RAC3, RACGAP1, RAD51AP1, RCC1, RDX, RETREG1, RFC3, RFC4, RFWD3, RGS17, RIOK2, RIOX2, RNF43, RPA3, RPP40, RRP15,
RUNDC3B, RUVBL1, SAE1, SEH1L, SGMS1, SIDT1, SKA1, SKP2, SLBP, SLC19A1, SLC24A3, SLC25A32, SLC27A6, SLC29A1, SLC38A1, SLC7A1, SLC7A11, SMC4, SMYD3, SNX10, SNX7, SOAT1, SOBP, SOCS2, SP140L,
SPAG5, SPC25, SPDL1, SQLE, SRD5A3, SRSF1, SRSF10, SRSF2, SRSF3, SRSF6, ST8SIA4, STAG1, STIL, SYCP2, SYT1, TACC3, TAF1A, TBL1X, TBL1XR1, THADA, TIPIN, TLE1, TMEM109, TMEM177, TOP2A,
TPD52L1, TPX2, TRA2B, TRAIP, TRMT2B, TSEN2, TTK, TUBB, TUBD1, TWSG1, UAP1L1, UBE2C, UBE2S, UBL4A, UCK2, UGDH, UNG, USP13, WDR76, WWOX, YEATS4, YWHAH, ZBED8, ZFHX3, ZFP36L2,
ZMYND8, ZNF165, ZNF184, ZNF227, ZNF45, ZWILCH
